Experiment: RELA OE HEK293 HUMAN GSE57027 RNASEQ UP
Species: Homo sapiens
Database: ChEA3 benchmark signatures
Content: genes that go up after a single transcription factor is knocked out, knocked down or overexpressed (GEO study)

Genes (310):
AARS1, ACLY, ACTB, ADAMTS1, ADIPOR2, ALDOA, ANP32A, ANP32B, APEX1, ARHGDIA, ARL6IP4, ARPC1A, ATF3, ATP1A1, ATP2A2, ATP5F1A, ATP5F1B, ATP5IF1, ATP5MC3, ATP5PB, B2M, BCR, BEX3, BTBD1, BTN3A3,
C1QBP, CA2, CACYBP, CALR, CBS, CBX3, CCDC124, CCL20, CCT4, CCT5, CCT7, CCT8, CDK16, CDKN2A, CFL1, CHCHD2, CHMP5, CHTF18, CKB, CLTA, CLTC, CLUH, CYC1, CYCS, DAPK3,
DDX21, DEAF1, DKC1, DVL1, EEF1A1, EEF1B2, EIF3B, EIF3C, EIF3I, EIF4A1, EIF4A3, EIF4G1, EIF4G2, EIF5A, ELOC, ENO1, ERH, FBRSL1, FKBP4, FSCN1, FUS, GADD45B, GANAB, GAPDH, GFM1,
GHITM, GIGYF2, GLO1, GLUL, GNL3, GPX1, H2AZ1, HARS1, HES4, HLA-C, HMGB1, HNRNPA1, HNRNPA2B1, HNRNPA3, HNRNPAB, HNRNPC, HNRNPK, HNRNPL, HNRNPM, HOOK2, HOXB9, HSBP1, HSP90AA1, HSP90AB1, HSPA1B,
HSPA5, HSPA9, HSPB8, HSPD1, HSPE1, IER2, IER3, ILF2, INSIG1, IRAK1, IVNS1ABP, JUN, JUNB, KCTD12, KPNA2, LDHA, LDHB, LRRC59, MAD2L1, MAP2K1, MARCKSL1, MARS1, MAZ, MCL1, MDC1,
MDH2, MORF4L1, MORF4L2, MRPL3, MRPS26, MSN, MSX1, MTPN, MZT1, NAA15, NBPF9, NCAPD3, NDFIP2, NDUFA1, NDUFB8, NEDD8, NEFM, NFKBIA, NMD3, NME2, NOC2L, NOMO3, NOP53, NPDC1, NPM1,
NSUN2, NUCLEOLIN, NUP205, OAZ2, P4HB, PABPN1, PAICS, PARK7, PARP1, PDIA4, PFN1, PGAM4, PGK1, PHB1, PHB2, PKM, PMAIP1, PNN, POLG, POLR2A, PPA1, PPIA, PPP1R14B, PPP1R15A, PRDX1,
PRDX2, PRDX3, PRELID1, PRMT1, PRMT5, PRPS1, PSAT1, PSMA4, PSMA6, PSMB4, PSMD2, PSMD3, PSMD4, PTDSS1, PTMA, PTMS, PTPN11, PYURF, RAD23B, RAN, RANBP1, RBM3, RCC1, RELA, RHEBP1,
RHOB, RMRP, RPL10A, RPL14, RPL17, RPL19, RPL21, RPL23, RPL26, RPL27, RPL27A, RPL31, RPL32, RPL34, RPL37A, RPL39, RPL41, RPL5, RPL6, RPL7A, RPL8, RPS10, RPS11, RPS13, RPS14,
RPS15, RPS15A, RPS16, RPS17, RPS18, RPS20, RPS21, RPS23, RPS24, RPS25, RPS27A, RPS2P46, RPS3, RPS3A, RPS5, RPS6, RPS7, RPS8, RPSA, RSL24D1, RSRC2, RTN4, RUVBL2, S100A9, SAFB,
SDF4, SELE, SELENOF, SERBP1, SFPQ, SLC1A5, SLC25A3, SLC25A5, SLC25A6, SLC3A2, SLC7A5, SMN2, SNRNP70, SNRPB, SNRPG, SRSF7, SRSF9, SSRP1, STIP1, TAF15, TAGLN2, TARS1, TBCA, TCP1, THOC3,
TMA7, TMED9, TMEM259, TMSB10, TNF, TNPO1, TNRC18, TPT1, TRIM28, TSR1, TUBA1B, TUBA1C, TUBG1, TUFM, TXN, U2AF2, UBA52, UBB, UBC, UBE2D3, UBE2S, UQCRH, VARS1, VCP, WARS1,
XPO1, XPOT, XRCC6, YBX1, YDJC, YWHAE, ZCCHC12, ZNF503, ZNF703, ZRANB2
